# BRD-K09951645_dabrafenib_MCF7_24_h_1.11_um

Organism: Homo sapiens
Source: Harmonizome dataset LINCS L1000 CMAP Signatures of Differentially Expressed Genes for Small Molecules
Set type: small molecule perturbation
Association: gene-small molecule associations by differential expression of gene following small molecule perturbation
Measurement: gene expression by L1000 assay

Increased expression (66):
1060P11.3, PLA2G2A, IL1R2, CALML5, WNT5A, GZMB, CLDN10, SRSF7, FOXG1, PEG3, CFI, GPX3, SCGB2A1, CEACAM6, TF, ATXN1, CP, SELENOP, STEAP1, HP, IFRD2, DOCK4, DUSP5, DDIT4, AUTS2,
ZNF91, PRNP, EPHX1, CRISP3, VDAC1, IL1R1, KMO, S100P, AKR1B10, SLPI, ABLIM1, CADM1, KYNU, LHX2, DUSP4, ID1, FOSL1, SLC26A2, PHLDA1, CCT2, SAT1, CHI3L1, XIST, TNFAIP6, HLA-B,
CYBA, CST7, PODXL, ANK3, SOX9, FABP4, TIA1, KLF6, AKR1C2, WAC, RANBP2, PSMF1, ANXA1, DNAJB6, PDZD2, LGMN

Decreased expression (29):
AGTR1, AKR7A2, AKR7A3, CD24, DDX3Y, DLK1, DNAJC12, FBP1, GREM1, HEBP1, ICAM2, IGF2BP3, IGHM, KCTD12, LRRN3, LSR, MMP12, MYB, NEDD9, NETO2, PENK, PRKCA, RGS4, RNF128, RPS4Y1,
RTN2, SPINK1, STAT1, TLK2
